# LJP008 MCF7 24H-CGP-60474-0.04

Organism: Homo sapiens
Source: Enrichr library LINCS L1000 Chem Pert
Set type: genes differentially expressed after treatment with a drug or compound
Resource: https://clue.io/

Up-regulated or higher (143):
TGFB1, SMARCD2, LOX, SCD5, PDK4, SOX9, HSPB8, ZNF318, ALDH1A3, GAA, CREB1, AGT, F2R, HEPH, NELL2, TFF1, EGR2, MCL1, TTC3, GBP1, CDKN1A, DIRAS3, CCL8, ME1, ATP10B,
ITGB5, CLEC7A, NRGN, HBEGF, F3, FLNA, TENT5A, ALDH6A1, KDM5D, MAOA, TBX3, KIAA0485, MAFB, MIR22HG, CHERP, SELENOP, ENO2, ZDHHC11, AREG, FGFR3, ANOS1, H1-2, HMOX1, NOVA1, PIR,
AKAP8, TFF3, MEF2C, TNIK, STC1, DST, LEFTY1, CCR1, TIMM22, VEGFA, RAD23B, TKT, RAMP1, SPRY2, TMSB15A, ANK3, FKBP10, AIM2, ALDH3A2, SLC67A1, REG1A, KCNJ2, RALGDS, ERBB4, IFI30,
CD46, TSPAN4, GALNT12, OLFM4, PODXL, ATXN1, DUSP14, MAN2B1, CXCL14, LMO3, ECM1, SESN1, KCNE4, NFKBIA, MMP3, GPNMB, STAT1, PRKAR2B, TFAP2B, GRN, TFPI2, KLF9, QPCT, EFEMP1, BMP2,
PDZK1, CCN1, CTTN, CXCL8, RPS4Y1, ADAMTS1, NFE2L3, ELL2, GSTT1, DUOX2, DDX3Y, BHLHE40, CLEC2B, PNMA2, SCPEP1, PLAT, ECI2, RCAN1, STXBP1, EGFR, AGR2, GSTM3, SH3YL1, LGR5, SLC26A3,
MYLK, ZMAT3, GPM6A, GABARAPL1, PAX6, MEG3, RGS5, FDXR, GRIA2, FOSL1, ABHD4, PER2, CPVL, ACKR3, FCN1, CPB1, ADO, PAK1

Down-regulated or lower (94):
- ADGRG2 (adhesion G protein-coupled receptor G2)
- AEBP1 (AE binding protein 1)
- AKR1C1 (aldo-keto reductase family 1 member C1)
- AKR1C2 (aldo-keto reductase family 1 member C2)
- ALOX5AP (arachidonate 5-lipoxygenase activating protein)
- ASPM (assembly factor for spindle microtubules)
- ATF1 (activating transcription factor 1)
- ATP1B1 (ATPase Na+/K+ transporting subunit beta 1)
- ATP6V1B1 (ATPase H+ transporting V1 subunit B1)
- BAMBI (BMP and activin membrane bound inhibitor)
- BID (BH3 interacting domain death agonist)
- CA12 (carbonic anhydrase 12)
- CCNA2 (cyclin A2)
- CCNB2 (cyclin B2)
- CD200 (CD200 molecule)
- CD24 (CD24 molecule)
- CFH (complement factor H)
- CKS2 (CDC28 protein kinase regulatory subunit 2)
- CP (ceruloplasmin)
- CPA3 (carboxypeptidase A3)
- CPT1A (carnitine palmitoyltransferase 1A)
- CTBP2 (C-terminal binding protein 2)
- CYB5R2 (cytochrome b5 reductase 2)
- DCK (deoxycytidine kinase)
- DCN (decorin)
- DEPP1 (DEPP autophagy regulator 1)
- DNM1L (dynamin 1L)
- ENPP2 (ectonucleotide pyrophosphatase/phosphodiesterase 2)
- FGA (fibrinogen alpha chain)
- FGB (fibrinogen beta chain)
- FGG (fibrinogen gamma chain)
- GABRP (gamma-aminobutyric acid type A receptor subunit pi)
- GRWD1 (glutamate rich WD repeat containing 1)
- H2BC8 (H2B clustered histone 8)
- H4C3 (H4 clustered histone 3)
- HMMR (hyaluronan mediated motility receptor)
- HOXC10 (homeobox C10)
- HPGD (15-hydroxyprostaglandin dehydrogenase)
- HSPA1A (heat shock protein family A (Hsp70) member 1A)
- HSPA8 (heat shock protein family A (Hsp70) member 8)
- IDI1 (isopentenyl-diphosphate delta isomerase 1)
- IGF1R (insulin like growth factor 1 receptor)
- KLK6 (kallikrein related peptidase 6)
- KRT14 (keratin 14)
- KRT23 (keratin 23)
- LTF (lactotransferrin)
- LYPLA1 (lysophospholipase 1)
- MARCKS (myristoylated alanine rich protein kinase C substrate)
- MELK (maternal embryonic leucine zipper kinase)
- MMP9 (matrix metallopeptidase 9)
- MPHOSPH6 (M-phase phosphoprotein 6)
- MSH2 (mutS homolog 2)
- MSMO1 (methylsterol monooxygenase 1)
- MTSS1 (MTSS I-BAR domain containing 1)
- NARF (nuclear prelamin A recognition factor)
- NFIB (nuclear factor I B)
- NPTX2 (neuronal pentraxin 2)
- NR2F2 (nuclear receptor subfamily 2 group F member 2)
- NUSAP1 (nucleolar and spindle associated protein 1)
- OPN3 (opsin 3)
- OPTN (optineurin)
- PARP2 (poly(ADP-ribose) polymerase 2)
- PCMT1 (protein-L-isoaspartate (D-aspartate) O-methyltransferase)
- PDGFC (platelet derived growth factor C)
- PEG10 (paternally expressed 10)
- POLE2 (DNA polymerase epsilon 2, accessory subunit)
- PSMG1 (proteasome assembly chaperone 1)
- PTEN (phosphatase and tensin homolog)
- RAB29 (RAB29, member RAS oncogene family)
- RARRES2 (retinoic acid receptor responder 2)
- ROBO1 (roundabout guidance receptor 1)
- S100A7 (S100 calcium binding protein A7)
- SERPINA3 (serpin family A member 3)
- SERPINF1 (serpin family F member 1)
- SNCA (synuclein alpha)
- SOSTDC1 (sclerostin domain containing 1)
- SPINK1 (serine peptidase inhibitor Kazal type 1)
- SPOCK2 (SPARC (osteonectin), cwcv and kazal like domains proteoglycan 2)
- ST6GAL1 (ST6 beta-galactoside alpha-2,6-sialyltransferase 1)
- SYNCRIP (synaptotagmin binding cytoplasmic RNA interacting protein)
- TARP (TCR gamma alternate reading frame protein)
- TFRC (transferrin receptor)
- TLE1 (TLE family member 1, transcriptional corepressor)
- TMEM97 (transmembrane protein 97)
- TNS3 (tensin 3)
- TOP2A (DNA topoisomerase II alpha)
- TSPYL5 (TSPY like 5)
- TUBB2A (tubulin beta 2A class IIa)
- TXLNA (taxilin alpha)
- UBE2C (ubiquitin conjugating enzyme E2 C)
- WASHC4 (WASH complex subunit 4)
- XIST (X inactive specific transcript)
- XPO7 (exportin 7)
- ZFP36L2 (ZFP36 like 2 zinc finger CCCH-type)
